# BRD-A22152765_Tridihexethyl chloride_PC3_6.0_h_10.0_um

Organism: Homo sapiens
Source: Harmonizome dataset LINCS L1000 CMAP Signatures of Differentially Expressed Genes for Small Molecules
Set type: small molecule perturbation
Association: gene-small molecule associations by differential expression of gene following small molecule perturbation
Measurement: gene expression by L1000 assay

Increased expression (61):
- 1060P11.3
- ACTN1 (actinin alpha 1)
- AKR1C3 (aldo-keto reductase family 1 member C3)
- ANXA3 (annexin A3)
- ANXA5 (annexin A5)
- ASAH1 (N-acylsphingosine amidohydrolase 1)
- BCL6 (BCL6 transcription repressor)
- BST2 (bone marrow stromal cell antigen 2)
- CDKN1C (cyclin dependent kinase inhibitor 1C)
- CXCL3 (C-X-C motif chemokine ligand 3)
- CXCL5 (C-X-C motif chemokine ligand 5)
- CXCL8 (C-X-C motif chemokine ligand 8)
- CYB561 (cytochrome b561)
- DDX3Y (DEAD-box helicase 3 Y-linked)
- DNAJC12 (DnaJ heat shock protein family (Hsp40) member C12)
- DUSP10 (dual specificity phosphatase 10)
- DUSP7 (dual specificity phosphatase 7)
- EIF1AY (eukaryotic translation initiation factor 1A Y-linked)
- FABP5 (fatty acid binding protein 5)
- G0S2 (G0/G1 switch 2)
- G3BP1 (G3BP stress granule assembly factor 1)
- GAD1 (glutamate decarboxylase 1)
- GHR (growth hormone receptor)
- GPRC5A (G protein-coupled receptor class C group 5 member A)
- HNRNPH2 (heterogeneous nuclear ribonucleoprotein H2)
- INPP4B (inositol polyphosphate-4-phosphatase type II B)
- ITM2A (integral membrane protein 2A)
- JMJD6 (jumonji domain containing 6, arginine demethylase and lysine hydroxylase)
- KIAA0485
- LEF1 (lymphoid enhancer binding factor 1)
- LGALS3BP (galectin 3 binding protein)
- MAGED1 (MAGE family member D1)
- MRPS30 (mitochondrial ribosomal protein S30)
- NPY (neuropeptide Y)
- NRIP1 (nuclear receptor interacting protein 1)
- PDGFA (platelet derived growth factor subunit A)
- PIK3R1 (phosphoinositide-3-kinase regulatory subunit 1)
- PIP4K2C (phosphatidylinositol-5-phosphate 4-kinase type 2 gamma)
- PRDX2 (peroxiredoxin 2)
- PRKCZ (protein kinase C zeta)
- PTP4A1 (protein tyrosine phosphatase 4A1)
- QDPR (quinoid dihydropteridine reductase)
- QPCT (glutaminyl-peptide cyclotransferase)
- RAB9A (RAB9A, member RAS oncogene family)
- RDH11 (retinol dehydrogenase 11)
- RFK (riboflavin kinase)
- RHOB (ras homolog family member B)
- RPS4Y1 (ribosomal protein S4 Y-linked 1)
- SLC7A11 (solute carrier family 7 member 11)
- SORD (sorbitol dehydrogenase)
- SPARC (secreted protein acidic and cysteine rich)
- SPINK1 (serine peptidase inhibitor Kazal type 1)
- STEAP1 (STEAP family member 1)
- STXBP2 (syntaxin binding protein 2)
- TCN1 (transcobalamin 1)
- TESC (tescalcin)
- TOB1 (transducer of ERBB2, 1)
- TSPAN13 (tetraspanin 13)
- TSPAN8 (tetraspanin 8)
- TSPYL1 (TSPY like 1)
- UBQLN2 (ubiquilin 2)

Decreased expression (62):
ZNF91 ACTG2 PEG3 ADGRF5 MAOB CORO1A VSIG4 IGFBP2 CADM1 PSMC3 SOX11 EIF5A SFRP4 VEGFA TOR1A NIBAN1 PDE4B HLA-DQB1 ENO1 DCHS1 MFAP5 FRZB PLN SHC1 RGCC
TMSB15A AMIGO2 C14orf132 CPE GTPBP8 S100A8 CHI3L1 ISOC1 DHX9 MCL1 PON3 SLC2A5 MARCHF6 PCK1 EGR1 HLA-DQA1 XIST DPYSL3 PDLIM3 DOK5 COLEC12 CLEC5A MGP TNFSF4 LAMA4
NOX4 VTCN1 MBD4 IGFBP5 BUB1B AREG FILIP1L SULF1 CES2 AZGP1 SMAD1 FCGBP
